CPC006 A549 6H-ku-0063794-10.0
Homo sapiens, Enrichr library LINCS L1000 Chem Pert

Set type: genes differentially expressed after treatment with a drug or compound
Resource: https://clue.io/

Up-regulated or higher (90):
- ADAM11 (ADAM metallopeptidase domain 11)
- AGK (acylglycerol kinase)
- AK2 (adenylate kinase 2)
- ALG8 (ALG8 alpha-1,3-glucosyltransferase)
- AP1S1 (adaptor related protein complex 1 subunit sigma 1)
- APOC4 (apolipoprotein C4)
- ARHGAP33 (Rho GTPase activating protein 33)
- ARHGEF5 (Rho guanine nucleotide exchange factor 5)
- ARIH1 (ariadne RBR E3 ubiquitin protein ligase 1)
- ARMH3 (armadillo like helical domain containing 3)
- ASCL1 (achaete-scute family bHLH transcription factor 1)
- ASF1B (anti-silencing function 1B histone chaperone)
- ASGR2 (asialoglycoprotein receptor 2)
- ASMT (acetylserotonin O-methyltransferase)
- ATF4 (activating transcription factor 4)
- ATF5 (activating transcription factor 5)
- ATP2C1 (ATPase secretory pathway Ca2+ transporting 1)
- ATP6V0E1 (ATPase H+ transporting V0 subunit e1)
- ATP8A1 (ATPase phospholipid transporting 8A1)
- B4GALT3 (beta-1,4-galactosyltransferase 3)
- BHLHE40 (basic helix-loop-helix family member e40)
- BIRC2 (baculoviral IAP repeat containing 2)
- BMP10 (bone morphogenetic protein 10)
- BRCA2 (BRCA2 DNA repair associated)
- C11orf71 (chromosome 11 open reading frame 71)
- CA4 (carbonic anhydrase 4)
- CACNA1G (calcium voltage-gated channel subunit alpha1 G)
- CACNG4 (calcium voltage-gated channel auxiliary subunit gamma 4)
- CACNG5 (calcium voltage-gated channel auxiliary subunit gamma 5)
- CALML3 (calmodulin like 3)
- CAND2 (cullin associated and neddylation dissociated 2 (putative))
- CAPN10 (calpain 10)
- CBLL1 (Cbl proto-oncogene like 1)
- CCDC59 (coiled-coil domain containing 59)
- CCT6A (chaperonin containing TCP1 subunit 6A)
- CD2AP (CD2 associated protein)
- CD33 (CD33 molecule)
- CD3E (CD3 epsilon subunit of T-cell receptor complex)
- CGREF1 (cell growth regulator with EF-hand domain 1)
- CHKB (choline kinase beta)
- CHRNG (cholinergic receptor nicotinic gamma subunit)
- CLDN14 (claudin 14)
- COLQ (collagen like tail subunit of asymmetric acetylcholinesterase)
- COMT (catechol-O-methyltransferase)
- CUL4B (cullin 4B)
- CUL5 (cullin 5)
- CWC25 (CWC25 spliceosome associated protein)
- CYSLTR2 (cysteinyl leukotriene receptor 2)
- DCAF6 (DDB1 and CUL4 associated factor 6)
- DELEC1 (deleted in esophageal cancer 1)
- DENR (density regulated re-initiation and release factor)
- DKK3 (dickkopf Wnt signaling pathway inhibitor 3)
- ESM1 (endothelial cell specific molecule 1)
- FAM182B (family with sequence similarity 182 member B)
- FFAR2 (free fatty acid receptor 2)
- FGL1 (fibrinogen like 1)
- FLT1 (fms related receptor tyrosine kinase 1)
- FRS2 (fibroblast growth factor receptor substrate 2)
- GABRA6 (gamma-aminobutyric acid type A receptor subunit alpha6)
- GCAT (glycine C-acetyltransferase)
- GEMIN4 (gem nuclear organelle associated protein 4)
- GLP2R (glucagon like peptide 2 receptor)
- GNAT1 (G protein subunit alpha transducin 1)
- GPD2 (glycerol-3-phosphate dehydrogenase 2)
- GPR137 (G protein-coupled receptor 137)
- GTF2H3 (general transcription factor IIH subunit 3)
- HBB (hemoglobin subunit beta)
- HDAC6 (histone deacetylase 6)
- HGF (hepatocyte growth factor)
- HK1 (hexokinase 1)
- HNRNPD (heterogeneous nuclear ribonucleoprotein D)
- ITGA7 (integrin subunit alpha 7)
- KIAA0753 (KIAA0753)
- KIF2C (kinesin family member 2C)
- KIF5C (kinesin family member 5C)
- NOSIP (nitric oxide synthase interacting protein)
- ODAD2 (outer dynein arm docking complex subunit 2)
- OXA1L (OXA1L mitochondrial inner membrane insertase)
- PKP3 (plakophilin 3)
- PRCP (prolylcarboxypeptidase)
- PRKX (protein kinase cAMP-dependent X-linked catalytic subunit)
- RBM6 (RNA binding motif protein 6)
- SHB (SH2 domain containing adaptor protein B)
- STAT1 (signal transducer and activator of transcription 1)
- SYK (spleen associated tyrosine kinase)
- TGM2 (transglutaminase 2)
- TLCD3A (TLC domain containing 3A)
- TLE6 (TLE family member 6, subcortical maternal complex member)
- UGCG (UDP-glucose ceramide glucosyltransferase)
- VAV3 (vav guanine nucleotide exchange factor 3)

Down-regulated or lower (76):
EXOSC5 WASHC3 CENPC OR7C1 PARP2 DNPH1 IGFBP2 MPP3 ADH5 CREBBP ARMC9 EML3 COL6A1 CNTN1 XBP1 ARAP3 NKAPD1 JMJD7 DDX49 COL4A3 CD86 ZNF274 ZNF586 IAPP LHCGR
INHBA HS3ST1 BZW1 SESN1 RETREG2 RITA1 EED HCG4B FNBP1 B4GALT4 CA12 KCND3 NREP CYLD CD320 GAPDH ADRA1A LMF2 IGHM CDC14B KLHL21 HADHA MELK ARHGAP28 HLTF
ALOX5 HSPH1 ARFIP2 HEBP1 MBNL1 ATP2B2 IL16 BTD TMEM97 DPY19L2P2 HROB ASF1A ADRB1 PHGDH HSP90AB1 CTNNA2 COX7B LDAH KIR3DL1 ZNF443 BSPRY ITGA2B PRKCI SSBP2 IGFBP1
PDIA6
